Organism: Mus musculus
Source: Enrichr library TF Perturbations Followed by Expression
Set type: genes differentially expressed after knockdown, knockout, mutation or overexpression of the named gene
Resource: http://www.ncbi.nlm.nih.gov/geo/

Up-regulated or higher (301):
A4galt, Abat, Abca1, Abca2, Acox1, Acsf2, Adam8, Adar, ADH1A, Adhfe1, Adrb2, Agrn, Agt, Aif1l, Aldh2, Aldh3b1, Amy1, Angptl4, Angptl7, Antxr1, Anxa8, Apod, Apof, App, Por,
Arg1, Atf3, Atp2b4, Atp6v0d1, Atp6v1b2, B4galt5, Bcl6, Bmpr1b, Bst2, Btg2, C12ORF57, C3, Calcoco1, Camk2n1, Castor2, Catsperd, Ccl5, Ccpg1, Cd47, Cd99l2, Ceacam1, Chst11, Cish, Clec2d, Cmtm3,
Cmtr1, Copz2, Cpm, Cpq, Creb3, Crebrf, Creg1, Crispld2, Crtap, Csf1, Ctsd, Ctsl, Ctso, Cxcl1, Cxcl10, Cxcl17, Cyp1b1, Cyp27a1, Dagla, Ddit4, Ddx60, Dennd5a, Dpp7, Dtx3l, Dusp1,
Dyrk1b, Ecm1, Edem2, Eeig1, Egr2, Lbp, Eif2ak2, Eif3f, Elfn1, Eppin, Erap1, Erlin1, Ets2, Fbln2, Fcgrt, Fgb, Fgfr3, Fgg, Fkbp7, Folh1, Fos, Fosb, Furin, Gaa, Gab2,
Gabarapl1, Gbp2, Gbp3, Gbp7, Gdpd3, Gdpd5, Ggct, Glb1, Glis3, Glrb, Gm2a, Gnao1, Gns, Gpc4, Gpnmb, Gpr146, Gpr75, Gsap, Gskip, H1f2, H1f3, Havcr2, Helz2, Herc6, Hexa,
Hp, Ifi209, Ifi211, Ifi35, Ifi44, Ifit1, Ifit3, Ifitm3, Igfbp5, Igsf11, Il6st, Irf1, Irf7, Irf9, Irgm1, Isg15, Itgb5, Itgbl1, Itm2b, Itm2c, Kcnip3, Kdm7a, Klf10, Klf15, Klhl24,
Krt8, Lamb2, Lamc3, Lats2, Lgals3bp, Lgals9, Limd1, Lix1l, Lrg1, Lrp1, Lrp4, Ltbp3, Ltbp4, Lxn, Ly6e, Maf, Mafk, Mfsd11, Mgat3, Mir22, Mir27a, Mir671, Mme, Mocs1, Mov10,
Mrps26, Mrps28, Mx1, Mx2, Mxd4, Mylip, Nab2, Ndufs6, Nfe2l1, Nfkb2, Myc, Npdc1, Nr4a1, Nr4a2, Nrbp2, Nrip3, Nucb1, Oas2, Oas3, Oasl2, Obp2a, Ogn, Olfml3, Omd, Id3,
Os9, P4ha3, Parm1, Parp11, Parp14, Pbx1, Pdcd4, Pdgfc, Pdk4, Ggt1, Phldb2, Phyhd1, Pim1, Pink1, Plec, Plscr2, Pnrc1, Porcn, Prkce, Prnp, Prss8, Psmb8, Psmb9, Ptprf, Pttg1ip,
Rab3il1, Raet1e, Rarres1, Rflnb, Rigi, Rassf4, Zfp36, Rnf213, Rnf223, Rsad2, Rtp4, Samd9l, Samhd1, Saraf, Sbsn, Scarb2, Scarf2, Scarna13, Scnn1a, Sema5a, Serinc5, Serpinb9, Serpinf1, Slc14a1, Slc31a2,
Slc43a2, Smad9, Smpd1, Xdh, Sp100, Spint2, Spon1, St3gal5, Stard13, Stat1, Stat2, Steap4, Stra6, Sulf2, Sun2, Syt13, Syt7, Tap1, Tapbp, Tax1bp3, TAZ, Tcn2, Tcp11l2, Tent5c, Tgfb2,
Tgm2, Timp2, Tmem150a, Tmem184b, Tnfaip3, Tnfsf10, Tnnt2, Tnxb, Tomm5, Tor3a, Trafd1, Trim14, Trim21, Trpv4, Ttc38, Ube2l6, Usp18, Vasn, Vegfd, Vtn, Vwa5a, Wdr93, Wipi1, Xaf1, Ypel3,
Zfp36l1

Down-regulated or lower (217):
Acsl3, Aldoc, Anp32e, Ap1s3, Apaf1, Arhgap11a, Atad2, Atad5, Rad54l, B9d1, Bnip3, Bod1, Brca1, Brca2, Bub1, Cav2, Ccdc18, Ccnb1, Ccne2, Ccnyl1, Cdc25b, Cdc45, Cdc7, Cdca2, Cdca3,
Cdca5, Cdca8, Cdkl5, Cdkn3, Cdt1, Cenpe, Cenpf, Cenph, Cenpi, Cenpk, Cenpp, Cenpw, Cep192, Cep55, Chek1, Chek2, Ciart, Cited1, Clybl, Cps1, Cyp51, Dars2, Ddias, Depdc1a, Dhfr,
Dhrs7, Dlgap5, Dna2, Dnajc22, Dscc1, Dtl, Eda2r, Efna3, Ero1a, Esco2, Espl1, Etv4, Etv5, Exo1, Fam162a, Fanca, Fancb, Fanci, Fancl, Fancm, Fbl, Fbxo48, Fbxo5, Fdps, Fignl1,
Gbe1, Gemin6, Gen1, Gins1, Gins2, Gstm5, Gtf2e2, H2ac4, Hat1, Haus6, Hells, Hmgb2, Hmgcs1, Hmmr, Idi1, Ift80, Il33, Incenp, Inpp5j, Insig1, Ipo11, Kbtbd4, Kcne3, Kif11, Kif14,
Kif15, Kif18a, Kif20b, Kif2c, Knl1, Kntc1, Lonrf3, Lsm3, Lsm5, Lss, Mapre2, Mcm3, Melk, Mir19a, Mis18bp1, Mmgt1, Mms22l, Mnd1, Mrps27, Msmo1, Mtfr2, Mthfd1l, Nadk2, Ncapg, Ncapg2,
Nek2, NR1H5P, Nuf2, Nup107, Nup43, Nusap1, Orc1, Ormdl1, Pabir2, Pbk, Pdk1, Pdk3, Pdss1, Pfkp, Pgap1, Pgm2, Pimreg, Pjvk, Plk4, Plod2, Pmf1, Pnma3, Pola1, Pole, Pole2,
Polq, Polr2d, Polr3g, Prim1, Ptcd3, Lars1, Rad51ap1, Rad51b, Rad51c, Rbbp8, Rfc3, Rnaseh2b, Rnf121, Rnf125, Rny1, Rpa3, Rttn, Rundc3b, Scarna8, Scyl3, Sgo1, SGO2, Shcbp1, Ska3, Skp2,
Slf1, Smc2, Snora16a, Snora19, Snora21, Snora2b, SNORA2C, Snora69, Snord118, Snord35a, Snord53, Snord58b, Snord96a, Snx7, Spag5, Spc25, Spidr, Sqle, Srsf7, Steap1, Stil, Sult1e1, Tacc3, Tbc1d7, Tdg,
Tex30, Tipin, Tmed9, Tmem100, Tmem54, Tmem71, Tmem97, Trim59, Trip13, Trmt13, Tstd3, Umps, Blm, Wdr76, Rad51, Zcwpw1, Zfyve9

Gene set: TWIST1 OE MOUSE GSE50002 CREEDSID GENE 1071
Study: GSE50002
